Set: CRCGN015_MCF10A.WT.HP_24H:C03
Species: Homo sapiens
Database: Harmonizome dataset Carcinogenome Chemical Perturbation Carcinogenicity Signatures
Description: tryptamine 11.11 um perturbation at 24 h in MCF10A.WT.HP (Carcinogenome)
Set type: small molecule perturbation
Association: gene-small molecule perturbation associations by differential expression of gene following small molecule perturbation
Measurement: gene expression by L1000 assay

Increased expression (18):
MMP1, ABCB6, C2CD2, STIMATE, CERK, ADGRE5, PACSIN3, ISOC1, ZNF586, GRB7, MKNK1, IGHMBP2, ISG15, STX4, SMIM40, ITFG1, DFFA, FSD1

Decreased expression (16):
PUF60, HMG20B, MSN, FABP5, BASP1, OXA1L, COG4, CARMIL1, CBR1, TSPAN3, ARID4B, ASCC3, TM9SF2, SIPA1L1, DDX5, PLEKHB1
